# Reversine

Organism: Homo sapiens
Source: Enrichr library Proteomics Drug Atlas 2023
Set type: proteins whose abundance changes after treatment with a compound
Resource: https://www.nature.com/articles/s41587-022-01539-0

Up-regulated or higher (148):
- ABCA3 (ATP binding cassette subfamily A member 3)
- ACVR1B (activin A receptor type 1B)
- ADAM10 (ADAM metallopeptidase domain 10)
- ADGRF1 (adhesion G protein-coupled receptor F1)
- ADGRG1 (adhesion G protein-coupled receptor G1)
- ADGRG6 (adhesion G protein-coupled receptor G6)
- ALDH3B1 (aldehyde dehydrogenase 3 family member B1)
- APLP2 (amyloid beta precursor like protein 2)
- APOB (apolipoprotein B)
- APOE (apolipoprotein E)
- APP (amyloid beta precursor protein)
- AREG (amphiregulin)
- BMPR1A (bone morphogenetic protein receptor type 1A)
- CCDC110 (coiled-coil domain containing 110)
- CD55 (CD55 molecule (Cromer blood group))
- CD63 (CD63 molecule)
- CDKN1A (cyclin dependent kinase inhibitor 1A)
- CDKN1B (cyclin dependent kinase inhibitor 1B)
- CEMIP (cell migration inducing hyaluronidase 1)
- CHST7 (carbohydrate sulfotransferase 7)
- CLDN3 (claudin 3)
- CLDND1 (claudin domain containing 1)
- CMTM4 (CKLF like MARVEL transmembrane domain containing 4)
- COQ8A (coenzyme Q8A)
- CPE (carboxypeptidase E)
- CRIM1 (cysteine rich transmembrane BMP regulator 1)
- CSNK1G3 (casein kinase 1 gamma 3)
- CTSA (cathepsin A)
- CTSL (cathepsin L)
- CUL7 (cullin 7)
- CYP24A1 (cytochrome P450 family 24 subfamily A member 1)
- DDR1 (discoidin domain receptor tyrosine kinase 1)
- DNAJC30 (DnaJ heat shock protein family (Hsp40) member C30)
- DPYSL2 (dihydropyrimidinase like 2)
- ERBB3 (erb-b2 receptor tyrosine kinase 3)
- EVPL (envoplakin)
- F10 (coagulation factor X)
- F13A1 (coagulation factor XIII A chain)
- F2 (coagulation factor II, thrombin)
- F5 (coagulation factor V)
- FAT1 (FAT atypical cadherin 1)
- FBXL20 (F-box and leucine rich repeat protein 20)
- FBXW8 (F-box and WD repeat domain containing 8)
- FGB (fibrinogen beta chain)
- FHIT (fragile histidine triad diadenosine triphosphatase)
- FN1 (fibronectin 1)
- FZD2 (frizzled class receptor 2)
- GINM1 (glycosylated integral membrane protein 1)
- GRB7 (growth factor receptor bound protein 7)
- GRN (granulin precursor)
- HBA1 (hemoglobin subunit alpha 1)
- HGFAC (HGF activator)
- IFIT3 (interferon induced protein with tetratricopeptide repeats 3)
- IFITM3 (interferon induced transmembrane protein 3)
- IFNGR1 (interferon gamma receptor 1)
- IL10RB (interleukin 10 receptor subunit beta)
- IL13RA1 (interleukin 13 receptor subunit alpha 1)
- IL6ST (interleukin 6 cytokine family signal transducer)
- ITM2B (integral membrane protein 2B)
- ITM2C (integral membrane protein 2C)
- JAK3 (Janus kinase 3)
- KCNK1 (potassium two pore domain channel subfamily K member 1)
- KDELR1 (KDEL endoplasmic reticulum protein retention receptor 1)
- LAPTM4A (lysosomal protein transmembrane 4 alpha)
- LMBRD1 (LMBR1 domain containing 1)
- LRP10 (LDL receptor related protein 10)
- LRP11 (LDL receptor related protein 11)
- LTBP3 (latent transforming growth factor beta binding protein 3)
- MAP1LC3B2 (microtubule associated protein 1 light chain 3 beta 2)
- MDM2 (MDM2 proto-oncogene)
- MEGF6 (multiple EGF like domains 6)
- MFAP3L (microfibril associated protein 3 like)
- MMP14 (matrix metallopeptidase 14)
- MSRB2 (methionine sulfoxide reductase B2)
- NBR1 (NBR1 autophagy cargo receptor)
- NCOA4 (nuclear receptor coactivator 4)
- NDFIP1 (Nedd4 family interacting protein 1)
- NDFIP2 (Nedd4 family interacting protein 2)
- NEO1 (neogenin 1)
- NPDC1 (neural proliferation, differentiation and control 1)
- NR1D1 (nuclear receptor subfamily 1 group D member 1)
- NR3C1 (nuclear receptor subfamily 3 group C member 1)
- NR4A1 (nuclear receptor subfamily 4 group A member 1)
- OASL (2'-5'-oligoadenylate synthetase like)
- PAH (phenylalanine hydroxylase)
- PBXIP1 (PBX homeobox interacting protein 1)
- PCMTD1 (protein-L-isoaspartate (D-aspartate) O-methyltransferase domain containing 1)
- PCMTD2 (protein-L-isoaspartate (D-aspartate) O-methyltransferase domain containing 2)
- PDCD4 (programmed cell death 4)
- PIP (prolactin induced protein)
- PLD3 (phospholipase D family member 3)
- PLEKHB1 (pleckstrin homology domain containing B1)
- PPL (periplakin)
- PPP1R15A (protein phosphatase 1 regulatory subunit 15A)
- PSAP (prosaposin)
- PSMC1 (proteasome 26S subunit, ATPase 1)
- PTPRS (protein tyrosine phosphatase receptor type S)
- R3HDM2 (R3H domain containing 2)
- RANBP17 (RAN binding protein 17)
- RBL2 (RB transcriptional corepressor like 2)
- RNASET2 (ribonuclease T2)
- RNF149 (ring finger protein 149)
- RNF167 (ring finger protein 167)
- SCN11A (sodium voltage-gated channel alpha subunit 11)
- SDCBP (syndecan binding protein)
- SEMA3C (semaphorin 3C)
- SEMA4G (semaphorin 4G)
- SERINC1 (serine incorporator 1)
- SERINC3 (serine incorporator 3)
- SERINC5 (serine incorporator 5)
- SERPINE1 (serpin family E member 1)
- SH3BGRL2 (SH3 domain binding glutamate rich protein like 2)
- SLC17A5 (solute carrier family 17 member 5)
- SLC26A11 (solute carrier family 26 member 11)
- SLC38A2 (solute carrier family 38 member 2)
- SLC43A2 (solute carrier family 43 member 2)
- SLC49A4 (solute carrier family 49 member 4)
- SLC67A1 (solute carrier family 67 member 1)
- SPINT2 (serine peptidase inhibitor, Kunitz type 2)
- SQSTM1 (sequestosome 1)
- SZT2 (SZT2 subunit of KICSTOR complex)
- TACSTD2 (tumor associated calcium signal transducer 2)
- TAX1BP1 (Tax1 binding protein 1)
- TBX3 (T-box transcription factor 3)
- TFDP2 (transcription factor Dp-2)
- TINAGL1 (tubulointerstitial nephritis antigen like 1)
- TJP3 (tight junction protein 3)
- TM7SF2 (transmembrane 7 superfamily member 2)
- TM7SF3 (transmembrane 7 superfamily member 3)
- TMC4 (transmembrane channel like 4)
- TMEM106B (transmembrane protein 106B)
- TMEM185B (transmembrane protein 185B)
- TMEM200A (transmembrane protein 200A)
- TMEM248 (transmembrane protein 248)
- TMEM59 (transmembrane protein 59)
- TMEM87B (transmembrane protein 87B)
- TNFRSF10B (TNF receptor superfamily member 10b)
- TNFRSF21 (TNF receptor superfamily member 21)
- TNFSF9 (TNF superfamily member 9)
- TP53 (tumor protein p53)
- TRIM2 (tripartite motif containing 2)
- TSPAN3 (tetraspanin 3)
- TTC14 (tetratricopeptide repeat domain 14)
- UGCG (UDP-glucose ceramide glucosyltransferase)
- UVRAG (UV radiation resistance associated)
- VTN (vitronectin)
- ZBTB38 (zinc finger and BTB domain containing 38)
- ZNF417 (zinc finger protein 417)

Down-regulated or lower (149):
- AEBP2 (AE binding protein 2)
- AEN (apoptosis enhancing nuclease)
- AMD1 (adenosylmethionine decarboxylase 1)
- ANKRD24 (ankyrin repeat domain 24)
- ANLN (anillin, actin binding protein)
- APLP1 (amyloid beta precursor like protein 1)
- ARHGAP11A (Rho GTPase activating protein 11A)
- ARHGAP19 (Rho GTPase activating protein 19)
- ASPM (assembly factor for spindle microtubules)
- ATAD2 (ATPase family AAA domain containing 2)
- AURKA (aurora kinase A)
- AURKB (aurora kinase B)
- BUB1 (BUB1 mitotic checkpoint serine/threonine kinase)
- BUB1B (BUB1 mitotic checkpoint serine/threonine kinase B)
- CAPN6 (calpain 6)
- CCN3 (cellular communication network factor 3)
- CCNA1 (cyclin A1)
- CCNA2 (cyclin A2)
- CCNB1 (cyclin B1)
- CCNB2 (cyclin B2)
- CCND3 (cyclin D3)
- CCNE2 (cyclin E2)
- CCNF (cyclin F)
- CDC20 (cell division cycle 20)
- CDC6 (cell division cycle 6)
- CDC7 (cell division cycle 7)
- CDCA2 (cell division cycle associated 2)
- CDCA5 (cell division cycle associated 5)
- CDCA7 (cell division cycle associated 7)
- CDCA8 (cell division cycle associated 8)
- CDKN3 (cyclin dependent kinase inhibitor 3)
- CENPF (centromere protein F)
- CKAP2 (cytoskeleton associated protein 2)
- CKAP2L (cytoskeleton associated protein 2L)
- CLSPN (claspin)
- DBF4 (DBF4-CDC7 kinase regulatory subunit)
- DEPDC1 (DEP domain containing 1)
- DEPDC1B (DEP domain containing 1B)
- DEPDC7 (DEP domain containing 7)
- DHRS2 (dehydrogenase/reductase 2)
- DIAPH3 (diaphanous related formin 3)
- DLGAP5 (DLG associated protein 5)
- DNA2 (DNA replication helicase/nuclease 2)
- DNAH14 (dynein axonemal heavy chain 14)
- DNAJB5 (DnaJ heat shock protein family (Hsp40) member B5)
- DOP1A (DOP1 leucine zipper like protein A)
- DTL (denticleless E3 ubiquitin protein ligase adapter)
- DUOX1 (dual oxidase 1)
- E2F7 (E2F transcription factor 7)
- EIF1AD (eukaryotic translation initiation factor 1A domain containing)
- ESCO2 (establishment of sister chromatid cohesion N-acetyltransferase 2)
- EXO1 (exonuclease 1)
- FAM111B (FAM111 trypsin like peptidase B)
- FBXO44 (F-box protein 44)
- FBXO5 (F-box protein 5)
- FOXM1 (forkhead box M1)
- GAS2L3 (growth arrest specific 2 like 3)
- GCH1 (GTP cyclohydrolase 1)
- GMNN (geminin DNA replication inhibitor)
- GPN3 (GPN-loop GTPase 3)
- GPSM2 (G protein signaling modulator 2)
- GTSE1 (G2 and S-phase expressed 1)
- HELLS (helicase, lymphoid specific)
- HMMR (hyaluronan mediated motility receptor)
- IER2 (immediate early response 2)
- INCENP (inner centromere protein)
- INO80D (INO80 complex subunit D)
- ITPKB (inositol-trisphosphate 3-kinase B)
- JUN (Jun proto-oncogene, AP-1 transcription factor subunit)
- KBTBD8 (kelch repeat and BTB domain containing 8)
- KIF11 (kinesin family member 11)
- KIF18A (kinesin family member 18A)
- KIF18B (kinesin family member 18B)
- KIF20A (kinesin family member 20A)
- KIF20B (kinesin family member 20B)
- KIF22 (kinesin family member 22)
- KIF2C (kinesin family member 2C)
- KIFC1 (kinesin family member C1)
- KLF16 (KLF transcription factor 16)
- KMT2B (lysine methyltransferase 2B)
- KMT5A (lysine methyltransferase 5A)
- KNL1 (kinetochore scaffold 1)
- KNSTRN (kinetochore localized astrin (SPAG5) binding protein)
- KPNA2 (karyopherin subunit alpha 2)
- LRR1 (leucine rich repeat protein 1)
- MASTL (microtubule associated serine/threonine kinase like)
- MCM10 (minichromosome maintenance 10 replication initiation factor)
- MELK (maternal embryonic leucine zipper kinase)
- MRFAP1 (Morf4 family associated protein 1)
- MTFR2 (mitochondrial fission regulator 2)
- MYBL2 (MYB proto-oncogene like 2)
- NET1 (neuroepithelial cell transforming 1)
- NGFR (nerve growth factor receptor)
- NUSAP1 (nucleolar and spindle associated protein 1)
- ODC1 (ornithine decarboxylase 1)
- PARP8 (poly(ADP-ribose) polymerase family member 8)
- PBK (PDZ binding kinase)
- PCLAF (PCNA clamp associated factor)
- PHETA1 (PH domain containing endocytic trafficking adaptor 1)
- PIEZO2 (piezo type mechanosensitive ion channel component 2)
- PIMREG (PICALM interacting mitotic regulator)
- PKMYT1 (protein kinase, membrane associated tyrosine/threonine 1)
- PLK1 (polo like kinase 1)
- PRC1 (protein regulator of cytokinesis 1)
- PRR11 (proline rich 11)
- PTTG1 (PTTG1 regulator of sister chromatid separation, securin)
- RACGAP1 (Rac GTPase activating protein 1)
- RAD51 (RAD51 recombinase)
- RAD54B (RAD54 homolog B)
- RAD54L (RAD54 like)
- RBMS1 (RNA binding motif single stranded interacting protein 1)
- RGS3 (regulator of G protein signaling 3)
- RNF115 (ring finger protein 115)
- RNF168 (ring finger protein 168)
- RPGRIP1L (RPGRIP1 like)
- RRM2 (ribonucleotide reductase regulatory subunit M2)
- SACK1D (scaffolding CK1 anchoring protein D)
- SAPCD2 (suppressor APC domain containing 2)
- SASH1 (SAM and SH3 domain containing 1)
- SASS6 (SAS-6 centriolar assembly protein)
- SGO2 (shugoshin 2)
- SHCBP1 (SHC binding and spindle associated 1)
- SKA1 (spindle and kinetochore associated complex subunit 1)
- SKA2 (spindle and kinetochore associated complex subunit 2)
- SLBP (stem-loop histone mRNA binding protein)
- SMTN (smoothelin)
- SNX29 (sorting nexin 29)
- SPDL1 (spindle apparatus coiled-coil protein 1)
- STIL (STIL centriolar assembly protein)
- SYCP1 (synaptonemal complex protein 1)
- TACC3 (transforming acidic coiled-coil containing protein 3)
- TK1 (thymidine kinase 1)
- TOP2A (DNA topoisomerase II alpha)
- TPX2 (TPX2 microtubule nucleation factor)
- TRAIP (TRAF interacting protein)
- TRIB3 (tribbles pseudokinase 3)
- TROAP (trophinin associated protein)
- TTK (TTK protein kinase)
- TTLL4 (tubulin tyrosine ligase like 4)
- UBE2C (ubiquitin conjugating enzyme E2 C)
- UBE2S (ubiquitin conjugating enzyme E2 S)
- UBE2T (ubiquitin conjugating enzyme E2 T)
- UHRF1 (ubiquitin like with PHD and ring finger domains 1)
- USP37 (ubiquitin specific peptidase 37)
- WDR76 (WD repeat domain 76)
- ZNF593 (zinc finger protein 593)
- ZNF729 (zinc finger protein 729)
- ZSCAN32 (zinc finger and SCAN domain containing 32)
- ZWINT (ZW10 interacting kinetochore protein)
